Gene set: LMO3 KD human GSE41712 sample 1785
Species: Homo sapiens
Database: Enrichr library Gene Perturbations from GEO
Study: GSE41712
Set type: genes differentially expressed after knockdown, knockout, mutation or overexpression of the named gene
Resource: http://www.ncbi.nlm.nih.gov/geo/

Up-regulated or higher (267):
ABCD3, ACAT2, ACER3, ACTC1, ADAM9, ADAMTSL1, ADGRF3, AJUBA, ALDH1B1, AMMECR1, ANKIB1, ANKRD1, ANKRD13A, ANKRD40, ARHGAP12, ARL6IP1, ASF1A, ASNS, ATF5, ATP1B1, AURKA, B4GALT4, BMP2K, BRWD3, BTBD1,
C1QL3, C21orf91, C5orf22, C5orf24, CACUL1, CBFB, CBS, CCNB1, CDK1, CDK8, CENPE, CENPV, CENPW, CH25H, CHAC1, CHN1, CHST15, CILK1, CLNS1A, CNN1, CNOT7, COMMD2, COPS7B, COPS8, CPA4,
CPS1, CSNK1A1, CYBRD1, CYRIB, DENND6A, DHCR24, DHCR7, DLAT, DLGAP5, DLX3, DNAJC27, EIF4EBP2, ELMOD2, ENOPH1, F3, F8, FAABTP, FAM216A, FBLN2, FCF1, FERMT2, FEZ2, FGD6, FHL2, FLJ34521,
FLJ44896, FOXD1, GALNT7, GBP3, GCNT1, GEN1, GNB4, GOT1, GPC6, GPD1L, GPD2, GPX8, H1-1, H3C1, H3C2, HCCS, HMGCS1, HMMR, HOMER1, IMPACT, INIP, KCTD20, KIAA0040, KIF18A, KIF23,
KLHL15, KPNA2, KRAS, KRT19, KRT34, KRT7, KRT8, KRTAP2-3, KRTAP4-11, KRTAP4-12, KRTAP4-2, KRTAP4-4, KRTAP4-6, KRTAP4-7, KRTAP4-8, LCLAT1, LCOR, LDHB, LINC00467, LIX1L, LMOD1, LOC1720, LOC90768, LRRC4, MACIR,
MAPDA, MAPK8, MARS1, MCCC2, MDFIC, MEF2C, MEST, MICALL1, MINDY2, MIR492, MKX, MOCS2, MPZL3, MRAS, MTHFD2, MTRF1L, MTX3, MYBL1, MYH2, NACC1, NAP1L1, NCOA2, NCS1, NDC1, NFIA,
NKAPD1, NME1-NME2, NOG, NR3C2, NRG1, NRK, NSL1, NTPCR, NUCKS1, NUDT17, NXPE3, OR2W3, OSGIN2, OXTR, PARPBP, PAWR, PCK2, PDE5A, PGGT1B, PHF10, PHTF2, PKN2, PLAC8, PLCB4, PLK1,
PNPO, PNRC2, POLB, POLE3, POLR1F, POMK, POP5, PPIP5K2, PRELID3B, PRKAR2B, PRPS1, PRR11, PSAT1, PSG3, PSPH, QSER1, R3HDM1, RAB21, RAB8B, RASD2, RBBP9, RBM24, RDH10, RDH11, REEP3,
RHEB, RHNO1, RMND5A, RNF14, ROGDI, RPAP3, RTF2, SACK1D, SCCPDH, SCD, SECISBP2L, SELPLG, SEMA7A, SERINC5, SGO1, SGPL1, SGPP1, SGTB, SKA1, SLC20A2, SLC25A4, SLC2A14, SLC2A3, SLC41A1, SLC4A7,
SLC4A8, SLC7A5, SMAD9, SMARCD1, SNORD25, SNRNP27, SPC25, SPHAR, SSTR1, STARD7, STX12, STYX, SUV39H2, SYT15, TAF11, TENM3, TK1, TK2, TMED5, TMEM267, TMEM41B, TMPPE, TOR3A, TPX2, TRIM59,
TSPYL5, TUBA1A, UBA3, UBASH3B, UBE2D1, UBE2D4, UCP2, UHMK1, USP12, VLDLR, VPS4B, WASF3, WNK4, ZMAT3, ZNF362, ZNF675, ZNF704

Down-regulated or lower (332):
AADAC, ABCA6, ABCA8, ABCA9, ABCB4, ABCC9, ACKR4, ADAMTS1, ADAMTS3, ADGRD1, ADGRG1, ADH1B, AEBP1, AGL, AKR1C2, ANG, ANGPT2, ANGPTL2, ANKRD10, ANKRD28, ANKRD29, ANKRD44, AP4E1, APAF1, APC,
AQP1, ARFGEF2, ARG2, ARHGAP21, ARL6IP6, ARMCX1, ARRB1, ARRDC3, ARSK, ASPA, ASPN, ATM, ATP13A3, ATP6V1B2, AVEN, B3GNT5, BDH2, BDKRB1, BDKRB2, BICC1, BTN3A2, CA12, CAB39L, CALU, CARMIL1,
CCL2, CCN4, CD200, CD9, CDON, CFAP69, CFH, CHI3L1, CHMP2B, CLDN12, CLIC6, CLINT1, CMKLR1, CNIH3, COL15A1, COLEC12, COMMD8, CPD, CPXM2, CRYBG1, CSF1, CTSK, CTSL, CTSO, CXCL8,
CYGB, CYP19A1, DAB1, DCLK1, DDX1, DPY19L1, DPYD, DUSP6, EBF2, EDNRB, EFL1, EFNA5, EGFR, ELAPOR2, ELOVL2, ENPEP, ENPP2, ENTPD7, EPS8, EVI2A, EVI2B, F2RL1, FAM111B, FAM167A, FAM177A1,
FBN2, FGD4, FHIP1A, FLJ44715, FNIP2, FOLH1, FRRS1, GABBR1, GABRE, GALNT12, GCC2, GCNT4, GEM, GFPT2, GJA1, GK, GLI3, GMPR, GNG11, GPR180, GPX7, GSAP, H2BC5, HLTF, HMCN1,
HSDL2, HSPA4L, HSPA6, IFIH1, IFITM1, IFNAR1, IFT80, IGFBP5, IL1R1, IL1RN, IL24, IL33, IL6, IL7, IREB2, ITGA1, ITGA8, ITGB3, KAT2B, KCNE4, KCNJ15, KCNJ2, KCNS2, KDR, KIAA0825,
KIAA1671, KIT, KLF12, LAMA1, LAMC2, LDB2, LINC02901, LMO3, LNPEP, LOC100130713, LOC100131541, LOC100506990, LOC646358, LOC653653, LRRC32, LRRK2, LTBP1, LYZ, M6PR, MALAT1, MEG3, MIER1, MINPP1, MIR21, MIR221,
MIR224, MIRLET7A2, MME, MMP1, MMP10, MMP12, MMP19, MMP3, MRPS6, MSH6, MT1A, MTSS1, MYO1D, NAMPT, NAPEPLD, NCALD, NCEH1, NCKAP5, NECTIN3, NEDD4L, NEFM, NOTCH2, NPTX1, NR4A2, NR4A3,
NT5E, NTM, NTN4, OLFM2, OLFML2B, OSBPL10, OSTM1, OXR1, PAN3, PAPPA-AS1, PARP9, PCDHB4, PCMTD1, PDCD4, PDE7B, PDIA5, PECAM1, PHLPP2, PLA2G4A, PLAAT3, PLAG1, PLAT, PLEKHH2, PLPPR4, PLXNA4,
PNISR, POPDC1, PPARGC1A, PPL, PPM1L, PRELP, PRG4, PRKG1, PRKG2, PS1TP4, PTGDR, PTGER2, PTGS1, PTGS2, PTPN22, PTPRD, PTPRK, RAB30, RAET1E, RASSF8, RECK, RFTN2, RFX8, RGCC, RGS17,
ROBO1, RPS6KA3, RPS6KA5, RRAGD, RXYLT1, SCARNA9, SCG2, SEC14L1, SEC23A, SECTM1, SEMA3A, SEMA6D, SEPTIN10, SERTAD4, SETD7, SFRP4, SFXN1, SGIP1, SGMS2, SHTN1, SKAP2, SLC16A4, SLC16A6, SLC1A3, SLC25A24,
SLC46A3, SLC5A3, SLC6A15, SLC6A6, SLIT2, SLITRK4, SMIM14, SMURF2, SNORA23, SNORA61, SNORD113-3, SNORD114-2, SNORD116-1, SNORD116-8, SNTB1, SNX9, SOS2, SPCS3, SPON1, SQOR, SRSF5, SSR3, STC1, STEAP4, STK32B,
SVEP1, SYNE3, TBC1D8, TCTN2, TEK, TFPI2, TFRC, TGFBR3, TGOLN2, THBD, TIMP3, TM4SF1, TMBIM6, TMEM132B, TMEM38B, TNC, TNFAIP6, TNFRSF11B, TNXB, TPCN1, TRAPPC2, TRIM52, UNG, UTP18, UXS1,
VSTM4, WDR48, WDR76, WEE1, ZFP36, ZFP36L2, ZNF737
